Organism: Homo sapiens
Source: Harmonizome dataset Tahoe Therapeutics Tahoe 100M Perturbation Atlas
Set type: drug perturbation
Association: gene-drug perturbation associations by differential expression of gene following drug perturbation
Measurement: gene expression by RNA-seq

Increased expression (100):
MYH9, MACF1, HLA-B, EEF2, B2M, KRT18, MAL2, VEGFA, KRT8, TNIP1, LOC112694756, MT2A, PLAU, TGM2, NUMA1, TXNIP, HLA-A, DCBLD2, TMSB10, NCEH1, ARGLU1, TMSB4X, LDHA, HNRNPA1, PLEC,
CALR, RPL35A, SRRM2, NONO, EEF1G, IFI27, MAP4K4, HNRNPH1, ANXA11, MED15, MPRIP, HIVEP2, PLAUR, AFDN, RPL3, MYL6, EEF1A1, MYO5B, CPNE1, SMAD3, RPL23, CNBP, RPS13, BHLHE40, HSP90B1,
SMOC1, CTNND1, YBX1, RPS19, HUWE1, ARHGAP26, KMT2D, BRD4, RPL35, TPM3, RPL19, RPL37, SON, SLC2A1, ITPRID2, BCL2L1, TJP2, HNRNPA2B1, PCBP2, CNOT12, FTL, NIBAN2, SUPT5H, RPS3, SET,
NCOR2, MT1X, DSPP, ITGA3, GPRC5A, FAM3C, CEP250, HLA-C, GALNT2, LAMC2, SUPT6H, MSN, KRT7, EWSR1, FTH1, OPTN, CTNNB1, JUN, ACTN1, KLC1, SPTBN1, ARRDC3, NFKBIZ, PNN, EIF4A2

Decreased expression (100):
GAPDH, FUT8, FN1, INTS6, TPT1, LMO7, HERC4, ANXA2, HMGA1, PARP14, ITGA2, CD2AP, ZSWIM6, AHNAK, DLG1, ZBTB20, EMP1, CD44, TM4SF1, IGFBP3, SEC31A, HSP90AA1, GNAS, SYT14, ERBIN,
MAP3K13, GULP1, ZC3HAV1, PLSCR1, TMEM123, MAML2, ANKHD1, F3, ARID4B, RCOR1, VCL, RAB11FIP1, MEF2A, N4BP2L2, KLF5, RUNX1, CDK13, PDLIM5, MYO6, ANKRD12, ASPH, HMGA2, DAPK1, NPEPPS, GOLGB1,
MBOAT2, SP100, SULF2, ASH1L, SMURF2, KDM3A, DSG2, SQSTM1, SMCHD1, NT5C2, CD55, LRRC23, TPM4, MUC20, PHF3, LRCH3, EXOC4, RAB7A, USP34, HLA-E, CLDN1, CASK, ARHGEF28, GBE1, TIMP2,
CTNNA1, ITGBL1, SERPINB1, RSF1, RABGEF1, SCD, JMJD1C, MBNL1, KYNU, ALCAM, CCND1, GCC2, ACTG1, BMPR2, PLEKHA5, RPS15, ATP1B1, TNFSF10, LOC102724023, NF1, NUFIP2, ANKIB1, HDAC9, ZNF638, ANKRD10

Gene set: Riluzole hydrochloride_Panc 03.27
Riluzole hydrochloride perturbation in Panc 03.27 cell line (Tahoe Therapeutics)
